Set: 24hr lornoxicam
Species: Rattus norvegicus
Database: Enrichr library TG GATES 2020
Set type: genes differentially expressed in rat or human cells and tissues after a compound
Resource: https://toxico.nibiohn.go.jp/english/

Genes (423):
Abcc2, Abcd1, Abhd15, Acat1, Ackr3, Acp3, Acsl1, Adamts7, Adgrf5, Adgrv1, Adora2a, Adss1, Agmat, Akap5, Aldh1b1, Aldh1l1, Alg12, Amot, Ankh, Ankrd46, Anpep, Aoc1, Apobec1, Por, Arhgap24,
Arhgap9, Arhgef19, Arl1, Armc9, Armcx3, Asap2, Atf4, Atg10, Atg13, Atp11c, Atp2b2, Atp6v0a2, Bbox1, BCL2A1A, Bcl3, Bdh1, Bhlha15, Bkgd, Bmf, Btg3, C1qtnf5, C1S1, C2cd2, C4bpb, Ca14,
Ca5a, Ca7, Calu, Cant1, Capg, Cav2, CBM2, Ccdc134, Ccl7, Ccl9, Ccnd1, Cd5l, Ceacam1, Cebpd, Cela1, Ces1e, Cgref1, Chi3l1, Chic1, Chsy1, Clybl, Cmya5, Cnpl, Cnpy3, Copg1,
Cpne8, Cpped1, Creld2, Crem, Cry2, Cxcl1, Cxcl12, Cyba, Cyfip2, Cygb, Cyp17a1, Cyp2f4, Cyp2t1, Cyp7b1, Cyp8b1, Dab2ip, Ddc, Ddx60, Dhodh, Dhrs3, Dipk2a, Dnajb11, Dnajb9, Dpp4, Dram1,
Dsc2, Dtx4, Dusp1, Edem1, Eef1b2, Ehd3, Lbp, Ehhadh, Eif1a, Elapor1, Entpd5, Epb41l1, Ephx1, Eppk1, Eprs1, Erg28, Ergic1, Erp44, Esm1, Etnk2, Fam114a1, Fam3c, Fan1, Fez2, Fga, Fgf1,
Fgfr2, Fgl1, Fgr, Fkbp11, Fmo1, Foxh1, Fpgs, Fsd1l, Fzd4, Fzr1, Gas6, Gbp7, Gclc, Gdf11, Ggact, Ggct, Gjb2, Glcci1, Glipr1, GM20498, Gmppb, Gna14, Gnai3, Gnat1, Gnmt,
Golm1, Golt1b, Gpam, Gpr108, Gprc5c, Gpt2, Grem2, Gucy1a1, Gulo, Gusb, Hars1, Hck, Hes6, Hipk2, Hnrnpa1, Hsd17b10, Hsd17b2, Hsp90b1, Hspa13, Hyou1, Icam1, Ier3, IFI211, Ifngr2, Iftap,
Igfals, Igfbp3, Ikbkb, Il1r1, Il1r2, Il1rn, Il6st, Irak3, Islr, Itgb5, Jak3, Jpt2, Kank2, Kat2b, Kcnj8, Kdelr2, Kif16b, Klf12, Klhl42, Krt4, Kynu, Large1, Lgals3, Lin7a, Lmo7,
LOC100909928, LOC100911030, LOC100912602, LOC102547700, LOC102550246, LOC102550824, LOC102553917, LOC102554026, LOC501038, Lonp2, Lrat, Lrp5, Lsm8, Lurap1l, Ly75, Lyst, Lzts3, Magix, Magt1, Manf, Map7d1, Marveld1, Mdp1, Me1, Mex3c,
Mgat2, Mgll, Mims2, Mlc1, Mro, Mturn, Mylk, Myorg, Nacc2, Nans, Nat8f4, NAT8F6, Nat9, Nav2, Ndrg2, Net1, Nfe2, Nfia, Nfib, Nfix, Nfkb2, Nfkbib, Nfkbiz, Ngdn, Nherf1,
Nqo1, Nt5e, Nup54, Odc1, Orm1, Osbp, Osbpl1a, Osgin2, Otulinl, P4ha1, Pabpc1l2a, Pals2, Papss1, Pard3, Parp4, Parp9, Pcolce, Pcsk9, Pdia4, Pdk2, Pelo, Per2, Pex11a, Phldb2, Pik3c2g,
Pip4p2, Plpp5, Plscr1, Pnkd, Polr1e, Ppia, Ppp1r3b, Ppp2r5e, Procr, Prodh1, Prss23, PRSS43, Prune2, Prxl2b, Psen2, Psmb10, Ptgr1, Ptpn2, Ptprd, Ptprf, Pus3, Pxylp1, Rad23a, Rasgef1b, Rassf4,
Rb1, Rbfa, Rcan2, Rcl1, Rdx, Relb, Rgs2, Rhbdf2, Ripk3, Rmdn2, Rnf138, Rpa1, Rras, Rufy3, S100a4, S100a9, Saraf, Scly, Sdc1, Sdf2l1, Sec11c, Sec22b, Sec61a1, Selenbp1, Selenoh,
Selenok, Selenos, Serpina3n, Sez6, Sfxn5, Shank2, Shisa3, Siglecf, Sirpa, Slc10a2, Slc11a2, Slc13a4, Slc16a1, Slc22a23, Slc23a2, Slc26a1, Slc2a2, Slc30a7, Slc35b1, Slc37a4, Slc39a14, Slc39a7, Slc44a1, Slc6a12, Slco1a4,
Slco1b2, Smarca2, Smoc1, Smtnl2, Snx21, Sod2, Sord, Spidr, Sptbn2, Ssr2, Ssr3, St3gal4, St6galnac4, Stac3, Stap2, Stat3, Steap3, Stfa2l2, Stt3a, Stx2, Tagln2, Tars1, Tbc1d31, Tbl1x, Tbl1xr1,
Tek, Thnsl2, Tifa, Timm10b, Timp1, Timp3, Tmed3, Tmed9, Tmem163, TMEM167, Tmem248, Tmem258, Tmem263, Tmem86a, Tnfaip2, Tnfaip3, Tnfrsf11b, Tnfrsf1a, Tom1l2, Trabd, Trib3, Tsc22d1, Tsku, Tspyl2, Tstd3,
Twnk, Txndc5, Uba5, Ube2g2, Ubxn2a, Ufl1, Ugp2, Upp1, Usp1, Utrn, Vcan, Veph1, Vipr1, Wars1, Wdfy2, Wfdc21, Xbp1, Zbtb20, Zfp36l2, Zfp618, ZNF436, Znrf1
